CPC005 HCC515 6H-budesonide-10.0
Homo sapiens, Enrichr library LINCS L1000 Chem Pert

Set type: genes differentially expressed after treatment with a drug or compound
Resource: https://clue.io/

Up-regulated or higher (64):
ABHD2, ACAA2, ADRA1A, ALPK1, ANGPT2, ANXA7, APOBEC3A, APOBEC3B, ARFIP1, ARHGDIA, ARID5B, ASGR2, ATF7IP, ATP8B2, AURKA, BCAP29, BCL6, BRD3OS, BTBD2, BUB1, C11orf71, C1orf35, CCDC59, CCR1, CDKN1B,
CIB2, CLTB, COPZ2, CORO1A, CYP1A2, CYP51A1, CYTH1, EDA, ERG, EXOC2, FAH, FGA, FKBP4, GLP2R, GOLGB1, GULP1, HAB1, HNRNPUL2, IFT74, IL16, IL1R1, INF2, ITGB3, KRT19P2, LAP3,
LGI1, MARF1, ME2, NOL7, NRSN2, OR10J1, PATZ1, PRCP, PRDM16, PRDX1, TP53BP1, TRIM13, ZBTB35, ZNF10

Down-regulated or lower (60):
- AAK1 (AP2 associated kinase 1)
- ABCA5 (ATP binding cassette subfamily A member 5)
- ABCA6 (ATP binding cassette subfamily A member 6)
- ADAMTS7 (ADAM metallopeptidase with thrombospondin type 1 motif 7)
- AKT3 (AKT serine/threonine kinase 3)
- AQP1 (aquaporin 1 (Colton blood group))
- ARHGAP35 (Rho GTPase activating protein 35)
- ASS1 (argininosuccinate synthase 1)
- ATG12 (autophagy related 12)
- ATP2C1 (ATPase secretory pathway Ca2+ transporting 1)
- ATXN7L1 (ataxin 7 like 1)
- BAIAP2 (BAR/IMD domain containing adaptor protein 2)
- BCKDK (branched chain keto acid dehydrogenase kinase)
- BCLAF1 (BCL2 associated transcription factor 1)
- BIRC2 (baculoviral IAP repeat containing 2)
- BMP7 (bone morphogenetic protein 7)
- BTG3 (BTG anti-proliferation factor 3)
- CAP2 (cyclase associated actin cytoskeleton regulatory protein 2)
- CAPZB (capping actin protein of muscle Z-line subunit beta)
- CARMIL1 (capping protein regulator and myosin 1 linker 1)
- CASP2 (caspase 2)
- CAT (catalase)
- CCHCR1 (coiled-coil alpha-helical rod protein 1)
- CD164 (CD164 molecule)
- CD320 (CD320 molecule)
- CD81 (CD81 molecule)
- CD84 (CD84 molecule)
- CHST5 (carbohydrate sulfotransferase 5)
- CLINT1 (clathrin interactor 1)
- CNMD (chondromodulin)
- CREBL2 (cAMP responsive element binding protein like 2)
- CRYGC (crystallin gamma C)
- CYLD (CYLD lysine 63 deubiquitinase)
- DNTTIP2 (deoxynucleotidyltransferase terminal interacting protein 2)
- EFCAB11 (EF-hand calcium binding domain 11)
- EIF4B (eukaryotic translation initiation factor 4B)
- EPAS1 (endothelial PAS domain protein 1)
- FAM149B1 (family with sequence similarity 149 member B1)
- FDFT1 (farnesyl-diphosphate farnesyltransferase 1)
- FOXC2 (forkhead box C2)
- GRM1 (glutamate metabotropic receptor 1)
- HAX1 (HCLS1 associated protein X-1)
- HEATR1 (HEAT repeat containing 1)
- HTR3A (5-hydroxytryptamine receptor 3A)
- IPO9 (importin 9)
- IRF1 (interferon regulatory factor 1)
- JPT2 (Jupiter microtubule associated homolog 2)
- KCNJ12 (potassium inwardly rectifying channel subfamily J member 12)
- LRRC14 (leucine rich repeat containing 14)
- PLXNA1 (plexin A1)
- PNMA2 (PNMA family member 2)
- PRPF18 (pre-mRNA processing factor 18)
- RAC2 (Rac family small GTPase 2)
- TFAP2A (transcription factor AP-2 alpha)
- TMEM97 (transmembrane protein 97)
- WWC2 (WW and C2 domain containing 2)
- ZSCAN12 (zinc finger and SCAN domain containing 12)
- ZSCAN16 (zinc finger and SCAN domain containing 16)
- ZYX (zyxin)
- ZZEF1 (zinc finger ZZ-type and EF-hand domain containing 1)
